# BRD-A39093044_2-[(chloroacetyl)(3-methoxyphenyl)amino]-N-(2-phenylethyl)-2-thien-2-ylacetamide_MCF7_6.0_h_10.0_um

Organism: Homo sapiens
Source: Harmonizome dataset LINCS L1000 CMAP Signatures of Differentially Expressed Genes for Small Molecules
Set type: small molecule perturbation
Association: gene-small molecule associations by differential expression of gene following small molecule perturbation
Measurement: gene expression by L1000 assay

Increased expression (19):
- 1060P11.3
- AKR1B10 (aldo-keto reductase family 1 member B10)
- CADM1 (cell adhesion molecule 1)
- COL11A1 (collagen type XI alpha 1 chain)
- COMP (cartilage oligomeric matrix protein)
- CTH (cystathionine gamma-lyase)
- DKK1 (dickkopf Wnt signaling pathway inhibitor 1)
- DUSP5 (dual specificity phosphatase 5)
- FOLR1 (folate receptor alpha)
- GPX7 (glutathione peroxidase 7)
- HMOX1 (heme oxygenase 1)
- HSPA6 (heat shock protein family A (Hsp70) member 6)
- LRRC15 (leucine rich repeat containing 15)
- NEAT1 (nuclear paraspeckle assembly transcript 1)
- NEFH (neurofilament heavy chain)
- PIR (pirin)
- PLA2G2A (phospholipase A2 group IIA)
- SCRG1 (stimulator of chondrogenesis 1)
- SFTPA2 (surfactant protein A2)

Decreased expression (19):
- SGK1 (serum/glucocorticoid regulated kinase 1)
- SCD (stearoyl-CoA desaturase)
- PXDN (peroxidasin)
- INSIG1 (insulin induced gene 1)
- CTSH (cathepsin H)
- TFRC (transferrin receptor)
- ADAMDEC1 (ADAM like decysin 1)
- ACTN1 (actinin alpha 1)
- CA2 (carbonic anhydrase 2)
- PMM2 (phosphomannomutase 2)
- DLD (dihydrolipoamide dehydrogenase)
- CSTA (cystatin A)
- NR2F6 (nuclear receptor subfamily 2 group F member 6)
- SH3BGRL (SH3 domain binding glutamate rich protein like)
- PRAME (PRAME nuclear receptor transcriptional regulator)
- HPGD (15-hydroxyprostaglandin dehydrogenase)
- CDH3 (cadherin 3)
- KRT14 (keratin 14)
- TBC1D9B (TBC1 domain family member 9B)
